# promazine-4308

Organism: Homo sapiens
Source: Harmonizome dataset CMAP Signatures of Differentially Expressed Genes for Small Molecules
Set type: small molecule perturbation
Association: gene-small molecule associations by differential expression of gene following small molecule perturbation
Measurement: gene expression by microarray

Increased expression (99):
JUND, SLC22A7, CHRNB3, CRTC1, TMEM176A, PPP1R15A, LRCH4, SORBS3, MAFK, PKD1, SULT4A1, DENND3, BGN, AGRN, EXD3, PXN, DEPDC5, BTF3P11, PPIL2, RPLP2, CEACAM1, HSF1, MUC8, ICOSLG, SARM1,
SBNO2, ICAM1, HTR1F, RGS4, TTC38, ZNF710, CDK13, LTB4R, IGL, ABCC3, GYPC, BCL3, CHAC1, CDKN1A, INPP5J, HFE, ABCA2, ATN1, CNPPD1, CACNG4, CCN1, NHERF2, AIM2, KCNMB1, PTGS2,
RBFOX1, MED25, HMGA1, ACKR5, CLTA, CLEC11A, ENTREP1, PTAFR, HR, PTGDS, ARNT2, MAP2K7, CPZ, REEP2, KRT34, CD207, ARHGDIA, NCOA3, NFKBIB, FOXRED2, MYL4, CRYGC, SLC6A6, TBX6, GYPB,
KLK7, DDIT3, TNFSF10, BIRC3, CXCL8, IDS, C1orf116, ELAVL3, PATZ1, HSPB6, ENG, CDH15, ROBO4, DMBT1, GJA9, HERPUD1, EIF3F, LRP1, SNCA, ABCA8, NPY2R, MEF2D, ELF3, TRIM3

Decreased expression (99):
- PCDHGB5 (protocadherin gamma subfamily B, 5)
- C17orf75 (chromosome 17 open reading frame 75)
- MGC12488
- CDC7 (cell division cycle 7)
- SRD5A3 (steroid 5 alpha-reductase 3)
- SLC25A40 (solute carrier family 25 member 40)
- SNX24 (sorting nexin 24)
- H1-3 (H1.3 linker histone, cluster member)
- NFIX (nuclear factor I X)
- AHR (aryl hydrocarbon receptor)
- KYAT1 (kynurenine aminotransferase 1)
- SPRYD7 (SPRY domain containing 7)
- TAF12 (TATA-box binding protein associated factor 12)
- RBL1 (RB transcriptional corepressor like 1)
- GLTP (glycolipid transfer protein)
- BRIP1 (BRCA1 interacting DNA helicase 1)
- MTMR6 (myotubularin related protein 6)
- TAF13 (TATA-box binding protein associated factor 13)
- OXR1 (oxidation resistance 1)
- PARPBP (PARP1 binding protein)
- FKBPL (FKBP prolyl isomerase like)
- HAS2 (hyaluronan synthase 2)
- ZDHHC13 (zDHHC palmitoyltransferase 13)
- TIPRL (TOR signaling pathway regulator)
- SMAD5 (SMAD family member 5)
- PRKAA2 (protein kinase AMP-activated catalytic subunit alpha 2)
- MUM1
- TEAD1 (TEA domain transcription factor 1)
- NDP (norrin cystine knot growth factor NDP)
- RHOBTB1 (Rho related BTB domain containing 1)
- WDR43 (WD repeat domain 43)
- CYP27A1 (cytochrome P450 family 27 subfamily A member 1)
- GLDC (glycine decarboxylase)
- ASPSCR1 (ASPSCR1 tether for SLC2A4, UBX domain containing)
- PALMD (palmdelphin)
- NDC80 (NDC80 kinetochore complex component)
- IFI6 (interferon alpha inducible protein 6)
- IFIT1 (interferon induced protein with tetratricopeptide repeats 1)
- CCDC88A (coiled-coil and HOOK domain protein 88A)
- GRWD1 (glutamate rich WD repeat containing 1)
- TUBA4B (tubulin alpha 4b)
- BDH1 (3-hydroxybutyrate dehydrogenase 1)
- TMEM254 (transmembrane protein 254)
- GPATCH3 (G-patch domain containing 3)
- FOXJ2 (forkhead box J2)
- ZNF137P (zinc finger protein 137, pseudogene)
- RASSF8 (Ras association domain family member 8)
- E2F8 (E2F transcription factor 8)
- INCENP (inner centromere protein)
- FBXO2 (F-box protein 2)
- CWF19L1 (CWF19 like cell cycle control factor 1)
- SOX9 (SRY-box transcription factor 9)
- RFX7 (regulatory factor X7)
- IFT81 (intraflagellar transport 81)
- H1-4 (H1.4 linker histone, cluster member)
- FPGT (fucose-1-phosphate guanylyltransferase)
- RPAP2 (RNA polymerase II associated protein 2)
- NRTN (neurturin)
- CEP97 (centrosomal protein 97)
- PRR14L (proline rich 14 like)
- MANSC1 (MANSC domain containing 1)
- EHF (ETS homologous factor)
- KPNA5 (karyopherin subunit alpha 5)
- MYL12A (myosin light chain 12A)
- GALK1 (galactokinase 1)
- SSR3 (signal sequence receptor subunit 3)
- MATN3 (matrilin 3)
- UBA2 (ubiquitin like modifier activating enzyme 2)
- SMG1 (SMG1 nonsense mediated mRNA decay associated PI3K related kinase)
- DEPDC1 (DEP domain containing 1)
- NHLRC2 (NHL repeat containing 2)
- ELOVL4 (ELOVL fatty acid elongase 4)
- EMSY (EMSY transcriptional repressor, BRCA2 interacting)
- MRPL44 (mitochondrial ribosomal protein L44)
- ZNF184 (zinc finger protein 184)
- RGS20 (regulator of G protein signaling 20)
- GLCE (glucuronic acid epimerase)
- RESF1 (retroelement silencing factor 1)
- BRCC3 (BRCA1/BRCA2-containing complex subunit 3)
- LRRC37A4P (leucine rich repeat containing 37 member A4, pseudogene)
- RHOBTB2 (Rho related BTB domain containing 2)
- ELOVL6 (ELOVL fatty acid elongase 6)
- CHCHD7 (coiled-coil-helix-coiled-coil-helix domain containing 7)
- PPIP5K2 (diphosphoinositol pentakisphosphate kinase 2)
- ZNF76 (zinc finger protein 76)
- NUTF2 (nuclear transport factor 2)
- SMU1 (SMU1 DNA replication regulator and spliceosomal factor)
- ZNF528 (zinc finger protein 528)
- H4C3 (H4 clustered histone 3)
- PCF11 (PCF11 cleavage and polyadenylation factor subunit)
- NAA38 (N-alpha-acetyltransferase 38, NatC auxiliary subunit)
- GUCY1A1 (guanylate cyclase 1 soluble subunit alpha 1)
- BCKDHA (branched chain keto acid dehydrogenase E1 subunit alpha)
- IMPACT (impact RWD domain protein)
- HOXC8 (homeobox C8)
- ZNF329 (zinc finger protein 329)
- HIKESHI (heat shock protein nuclear import factor hikeshi)
- TTF2 (transcription termination factor 2)
- NUP42 (nucleoporin 42)
